Organism: Rattus norvegicus
Source: Enrichr library TG GATES 2020
Set type: genes differentially expressed in rat or human cells and tissues after a compound
Resource: https://toxico.nibiohn.go.jp/english/

Genes (569):
Aatf, Abcc4, Abhd13, Abhd15, Abhd5, Ablim3, Acer2, Ackr4, Acly, Aco2, Acot4, Acsl3, Actn1, Acyp1, Adam10, Adgre1, Adh1c, Adh4, Adipor2, Ahi1, Akap14, Akr7a3, AKR7A5, Alas1, Aldoa,
Alg12, Amigo2, Ammecr1l, Ankrd33b, Anks4b, Apex1, Apol7a, Por, Arhgap32, Arhgap42, Arhgap6, Arhgef19, Arl4a, Arpp19, Arsa, Asf1a, Asl, Asphd1, Atad3a, Atp1b1, Atp5if1, Atp6v0e2, Atrx, Atxn7l1, Avpr1a,
Bcar1, BCL2A1A, Bcl2l10, Bcl6, Bmf, Bmpr2, Bpnt1, Brix1, C15h14orf93, C1h19orf47, C7h19orf25, Ca2, Cap2, Carhsp1, Casq1, Casq2, Cc2d2a, Ccdc77, Ccdc86, Ccnd1, Ccng1, Ccnt2, Ccr3, Cd247, Cdip1,
Cdk14, Cebpz, Cemip, Cep76, Cers6, Cgn, Chchd4l1, Chchd7, Chdh, Chpf2, Ciapin1, Cirbp, Clec9a, Clic4, Clock, Cmpk2, Cnn3, Cntn3, Cobl, Coro1a, Cotl1, Cpne8, Cpt1a, Cpt2, Crat,
Crebzf, Creg1, Crem, Cstf2t, Cstf3, Ctps1, Ctsl, Cxcl1, Cxcl12, Cxcl13, Cyfip2, Cyp4a8, Cyp8b1, Dact2, Dcaf13, Dcaf8, Ddx10, Ddx18, Ddx21, Ddx50, Ddx60, Dhdds, Dhx36, Dhx58, Dimt1,
Disp1, Dlg4, Dph5, Dpysl2, Ech1, Eci1, Ecpas, Edem1, Eef1akmt2, Eef1e1, Eeig2, Egr1, Eif1a, Eif2b3, Eif4ebp3, Elapor1, Emc6, Entpd5, Epb41, Epha3, Ephx1, Eprs1, Esf1, Evc, F3,
Faap20, Fads1, Fam163b, Fasn, Fastkd2, Fbxl17l1, Fbxo5, Fchsd2, Fdft1, Fga, Fgf21, Fgfr2, Fkbp4, Fkbp5, Fmo2, Fmo3, Fmo5, Foxo1, Fpgs, Ftsj3, Fzr1, Gabarapl1, Gadd45a, Gar1, Gart,
Gas5, Gask1b, Gata6, Gclc, Gcnt2, Gemin4, Glyatl2, GM9833, Gnl2, Gnl3, Got1, Gpat4, Gpatch4, Gpcpd1, Gprc5c, Grb7, Greb1l, Grem2, Grm8, Gsdma, Gsg1l, Gsr, Gstm4, Gtf2f1, Gtf2h1,
Gtpbp4, Gucd1, H6pd, Hccs, Hdac6, Hdhd2, Hdhd3, Heatr1, Helz2, Hes6, Higd1a, Hmgcr, Hmgcs1, Hmox1, Hnrnpd, Hnrnpdl, Hsd17b2, Hspb6, Hspb8, Htatip2, Id3, Id4, Ier3, Ifgga2l1, Ifi27l2a,
Ifit3, Igtp, Il1r1, Imp3, Impdh2, Inhba, Inpp5f, Insig1, Irf6, Irf7, IRGM1, Isg15, Itpr1, Jagn1, Josd1, Junb, Kcnj15, Kctd5, Kdsr, Khnyn, Klc1, Klf12, Klhl21, Kxd1, Lamc1,
Lce1f, Ldaf1, Lgals3bp, Lgals9, Lhfpl4, Lims2, Lin7a, Lmbr1, Lnx1, LOC100361067, LOC100910973, LOC102547700, LOC102548472, LOC102548592, LOC102550246, LOC102554026, LOC501038, Lpar6, Lrrfip1, Ltv1, Lurap1l, Lyrm9, Lysmd2, Mafb, Mafg,
Mafk, Magi3, Mapk14, Mapre3, Marcks, Mat2a, Mbnl2, Mcrip2, Mdm2, Mest, Mfsd2a, Mid1ip1, Mknk2, Mmp15, Mmp24, Mocs1, Mrpl47, Mrps18b, Mrps2, Ms4a6a, Msmo1, Mt2, Mtap, Mtmr7, Mx1,
Mx2, Mybbp1a, Myc, Naa10, Nampt, Nat8, Nceh1, Ndc1, Ndufaf4, Nectin1, Nectin2, Nedd9, Nfat5, Nfe2l2, Nfkbiz, Nifk, Nip7, Nkx2-3, Nle1, Nob1, Noc2l, Nol8, Nol9, Nolc1, Nop16,
Nop2, Nop56, Nop58, Nqo1, Nr0b2, Nr1i2, Nrep, Nup153, Nup58, Oaf, Oas1a, Oas1b, Oasl2, Orc5, Osgin1, Otud6b, P2ry1, Pabpc1l2a, Pak1ip1, Palmd, Paqr7, Parp16, Parp9, Pawr, Pcsk9,
Pdlim1, Per2, Pes1, Pex11a, Pfkfb1, Pheta1, Phf14, Phldb2, Phtf1, Pisd, Pla2g12a, Pld1, Plekhb1, Pltp, Plxnc1, Pmepa1, Pno1, Polg2, Polr1b, Polr3g, Pou2f2, Ppan, Ppcs, Ppfibp2, Ppif,
Ppil4, Ppm1k, Ppm1l, Pptc7, Prkaa1, Prlh, Prmt3, Prmt5, Prr12, Psmd5, Ptgr1, Ptprf, Pus1, Qsox2, Rab17, Rab30, Rapgef4, Rapgef5, Rarres1, Rars1, Rassf3, Rb1, Rbl1, Rbm48, Rcbtb2,
Retreg1, RGD1559600, Rgs16, Rgs17, Rhobtb3, Rhoxf9l1, Ribc2, Ring1, Riox1, Rit2, Rnf113a2, Rnf141, Rnf19b, Rnf39, Rnf8, Rnps1, Rpf2, Rrp1, Rrp12, Rrp1b, Rrs1, Rsrp1, RT1-S3, Rtn4rl1, Rtp3,
Rtp4, Sds, Sdsl, Sec22b, Serpinb9, Serpinh1, Sesn2, Sgf29, Sgk1, Sh2d4a, Sh3bp5, Sh3gl3, Sh3yl1, Shank2, Siral2, Skil, Slc13a5, Slc16a6, Slc19a2, Slc1a4, Slc25a15, Slc25a25, Slc25a32, Slc25a33, Slc26a1,
Slc35e3, Slc38a3, Slc3a2, Slc41a3, Slc48a1, Slc49a4, Slc4a4, Slfn3, Slfn5, Smad7, Smc2, Smc6, Sox4, Spice1, Spink1, Spring1, Spryd7, Spsb1, Spsb4, Srxn1, Ssbp3, St3gal1, St3gal6, Stard4, Stat3,
Steap3, Taf4b, Tap1, Tbc1d15, Tbc1d31, Tbce, Tbrg4, Tcf7l2, Tcof1, Tdo2, Tefm, Tent2, Tent5a, Tfcp2, Tgfa, Tgm2, Them4, Thg1l, Thoc5, Timcc, Timm17a, Timm8a1, Timm9, Tm2d3, Tmcc3,
Tmem106b, Tmem41a, Tmem86a, Tnfaip8l1, Tnfrsf1a, Tnfrsf21, Tob2, Tom1l2, Tomm20, Tomm5, Tomm70, Tor3a, Tp53i13, Tppp, Tra2a, Trhr, Trib3, Trim26, TRIM34B, Trim36, Trim37, Trim5, Trmt6, Trmt61a, Trub1,
Tsku, Tsr1, Tut4, Txnl4b, Txnrd1, U2af1, Ubac1, Ube2g2, Ugdh, Umps, Unkl, Uqcc6, Usf2, Usp18, Utp15, Vbp1, Vgll4, Wasl, Wdr12, Wdr3, Wdr43, Wdr91, Wnk1, Xbp1, Xpo4,
Xpot, Xtbd1, Zbtb2, Zdhhc7, Zfand5, Zfas1, Zfp213, Zfp385a, Zfp467, Zfp597, Zfp639, Zfp703, ZFP750, Zfp764l1, Zfpm1, Znhit6, Znrd2, Znrf1, Zswim4

Gene list: 6hr methimazole
